Organism: Homo sapiens
Source: Harmonizome dataset Tahoe Therapeutics Tahoe 100M Perturbation Atlas
Set type: drug perturbation
Association: gene-drug perturbation associations by differential expression of gene following drug perturbation
Measurement: gene expression by RNA-seq

Increased expression (100):
AKAP12 RPS6 CRIM1 KYNU TFPI MCL1 ASPH NPM1 TM4SF1 ITGA2 PPP1R15A STC1 EEF1A1 DCBLD2 RPS2 CEMIP PABPC1 RFFL ATP2B1 VMP1 ARHGAP26 MSN MYH9 VCL HIVEP2
UBR5 TNIP1 USP47 EEF1G HSP90AB1 SMURF2 RNF145 RPS12 HSPA8 SFPQ RASA2 SRGAP1 SPTBN1 SLC38A2 WWC1 EIF3A RPL3 MYO10 RPL23 PUM2 NRIP1 CHD1 RPS17 EIF4B ELL2
CD44 HNRNPA2B1 PDLIM5 WWTR1 GLS2 DNAJC5 PHLDB2 GPRC5A EIF4G2 PALM2AKAP2 MT1X TOP1 HUWE1 KTN1 VEZT NR3C1 ZSWIM6 BMP6 CENPF TPM3 LAMC2 HNRNPU RPL18 EIF4A1 MKI67
RPL26 ANKRD11 DGKD OGA BNIP3L ITPRID2 ARL5B ECT2 PICALM BCL2L1 SOD2 RPL19 PITPNC1 UBC SFTPA2 BHLHE40 ATP13A3 RPS8 DST SEMA3C NUP58 RPS7 YWHAZ AKAP13 RPL37A

Decreased expression (100):
- IGFBP3 (insulin like growth factor binding protein 3)
- ACTG1 (actin gamma 1)
- ANXA2 (annexin A2)
- TMSB10 (thymosin beta 10)
- FTL (ferritin light chain)
- EFNA5 (ephrin A5)
- CA12 (carbonic anhydrase 12)
- RNF213 (ring finger protein 213)
- LDHA (lactate dehydrogenase A)
- NDRG1 (N-myc downstream regulated 1)
- VIM (vimentin)
- RPLP1 (ribosomal protein lateral stalk subunit P1)
- EGFR (epidermal growth factor receptor)
- ANXA4 (annexin A4)
- HSPA5 (heat shock protein family A (Hsp70) member 5)
- FTH1 (ferritin heavy chain 1)
- MDM2 (MDM2 proto-oncogene)
- GRB10 (growth factor receptor bound protein 10)
- ZMYND8 (zinc finger MYND-type containing 8)
- ALDH1A1 (aldehyde dehydrogenase 1 family member A1)
- RIGI (RNA sensor RIG-I)
- TNS3 (tensin 3)
- IGFBP4 (insulin like growth factor binding protein 4)
- HSP90B1 (heat shock protein 90 beta family member 1)
- GAPDH (glyceraldehyde-3-phosphate dehydrogenase)
- KPNB1 (karyopherin subunit beta 1)
- SEMA4B (semaphorin 4B)
- PARP14 (poly(ADP-ribose) polymerase family member 14)
- ZBTB20 (zinc finger and BTB domain containing 20)
- MYO1E (myosin IE)
- LOC112694756 (uncharaterized LOC112694756)
- BTG1 (BTG anti-proliferation factor 1)
- ERO1A (endoplasmic reticulum oxidoreductase 1 alpha)
- VDAC1 (voltage dependent anion channel 1)
- STAT1 (signal transducer and activator of transcription 1)
- AKR1C2 (aldo-keto reductase family 1 member C2)
- EIF1 (eukaryotic translation initiation factor 1)
- S100A6 (S100 calcium binding protein A6)
- PGK1 (phosphoglycerate kinase 1)
- AUTS2 (activator of transcription and developmental regulator AUTS2)
- RIN2 (Ras and Rab interactor 2)
- RPS16 (ribosomal protein S16)
- FA2H (fatty acid 2-hydroxylase)
- PTGS2 (prostaglandin-endoperoxide synthase 2)
- ABTB3 (ankyrin repeat and BTB domain containing 3)
- ZFHX3 (zinc finger homeobox 3)
- TPM4 (tropomyosin 4)
- SCD (stearoyl-CoA desaturase)
- RAB1A (RAB1A, member RAS oncogene family)
- LOXL2 (lysyl oxidase like 2)
- NCOA7 (nuclear receptor coactivator 7)
- NFAT5 (nuclear factor of activated T cells 5)
- KRT81 (keratin 81)
- GFPT1 (glutamine--fructose-6-phosphate transaminase 1)
- CP (ceruloplasmin)
- RRBP1 (ribosome binding protein 1)
- PRKCA (protein kinase C alpha)
- EIF2AK2 (eukaryotic translation initiation factor 2 alpha kinase 2)
- EHBP1 (EH domain binding protein 1)
- SLC25A37 (solute carrier family 25 member 37)
- CD55 (CD55 molecule (Cromer blood group))
- SLC38A1 (solute carrier family 38 member 1)
- CALU (calumenin)
- FLNB (filamin B)
- DAPK1 (death associated protein kinase 1)
- PNRC1 (proline rich nuclear receptor coactivator 1)
- LMAN1 (lectin, mannose binding 1)
- S100A10 (S100 calcium binding protein A10)
- IFIT3 (interferon induced protein with tetratricopeptide repeats 3)
- SP100 (SP100 nuclear body protein)
- SLC35F3 (solute carrier family 35 member F3)
- RPL35A (ribosomal protein L35a)
- ABCC3 (ATP binding cassette subfamily C member 3)
- ENO1 (enolase 1)
- NF1 (neurofibromin 1)
- GNPDA1 (glucosamine-6-phosphate deaminase 1)
- SQSTM1 (sequestosome 1)
- SEC31A (SEC31 homolog A, COPII component)
- LTBP4 (latent transforming growth factor beta binding protein 4)
- SBF2 (SET binding factor 2)
- SLC41A2 (solute carrier family 41 member 2)
- SEPTIN2 (septin 2)
- POTEF (POTE ankyrin domain family member F)
- SIPA1L3 (signal induced proliferation associated 1 like 3)
- P4HA1 (prolyl 4-hydroxylase subunit alpha 1)
- PYGL (glycogen phosphorylase L)
- MT2A (metallothionein 2A)
- ZNFX1 (zinc finger NFX1-type containing 1)
- RPL38 (ribosomal protein L38)
- POLR2A (RNA polymerase II subunit A)
- MON2 (MON2 regulator of endosome-to-Golgi trafficking)
- PTPRM (protein tyrosine phosphatase receptor type M)
- ARPC2 (actin related protein 2/3 complex subunit 2)
- NTRK3 (neurotrophic receptor tyrosine kinase 3)
- RPS29 (ribosomal protein S29)
- IER3 (immediate early response 3)
- DIAPH2 (diaphanous related formin 2)
- DENND4C (DENN domain containing 4C)
- LAMB3 (laminin subunit beta 3)
- PLSCR1 (phospholipid scramblase 1)

Gene set: Pasireotide (acetate)_A549
Pasireotide (acetate) perturbation in A549 cell line (Tahoe Therapeutics)
